GSE41879_4_v_0_samhd1_mouse
Mus musculus (genes given as human orthologs), Harmonizome dataset RummaGEO Gene Perturbation Signatures

wt macrophages (s1056 s1075) strain c57bl/6 age weeks sex male wild type peritoneal mouse vs ko macrophages (s1056 s1075) strain c57bl/6 age weeks sex female samhd1 peritoneal mouse (RummaGEO, )

Study: GSE41879
Link: https://rummageo.com/term-search?q=GSE41879
Set type: gene perturbation
Association: gene-gene perturbation associations by differential expression of genes across RNA-seq samples from NCBI GEO
Measurement: gene expression by RNA-seq

Increased expression (73):
- IL16 (interleukin 16)
- IRF7 (interferon regulatory factor 7)
- GLT8D1 (glycosyltransferase 8 domain containing 1)
- SYK (spleen associated tyrosine kinase)
- NLRC5 (NLR family CARD domain containing 5)
- B2M (beta-2-microglobulin)
- CXorf38 (chromosome X open reading frame 38)
- ADAR (adenosine deaminase RNA specific)
- RNF213 (ring finger protein 213)
- IRF9 (interferon regulatory factor 9)
- ABLIM1 (actin binding LIM protein 1)
- ALS2CL (ALS2 C-terminal like)
- CREBL2 (cAMP responsive element binding protein like 2)
- OCLN (occludin)
- LIMS2 (LIM zinc finger domain containing 2)
- CD302 (CD302 molecule)
- RTP4 (receptor transporter protein 4)
- TCHH (trichohyalin)
- ARHGEF18 (Rho/Rac guanine nucleotide exchange factor 18)
- EIF2S3 (eukaryotic translation initiation factor 2 subunit gamma)
- PROX1 (prospero homeobox 1)
- DNHD1 (dynein heavy chain domain 1)
- LY6E (lymphocyte antigen 6 family member E)
- B3GALNT1 (beta-1,3-N-acetylgalactosaminyltransferase 1 (Globoside blood group))
- GAB1 (GRB2 associated binding protein 1)
- NGRN (neugrin, neurite outgrowth associated)
- CLSTN1 (calsyntenin 1)
- FOXO4 (forkhead box O4)
- EBF4 (EBF transcription factor 4)
- KDM6A (lysine demethylase 6A)
- ZBTB39 (zinc finger and BTB domain containing 39)
- LIFR (LIF receptor subunit alpha)
- MAML1 (mastermind like transcriptional coactivator 1)
- STK39 (serine/threonine kinase 39)
- CXCL13 (C-X-C motif chemokine ligand 13)
- CARD6 (caspase recruitment domain family member 6)
- KDM5C (lysine demethylase 5C)
- KHNYN (KH and NYN domain containing)
- CRACR2B (calcium release activated channel regulator 2B)
- IGF2BP1 (insulin like growth factor 2 mRNA binding protein 1)
- XDH (xanthine dehydrogenase)
- RSAD2 (radical S-adenosyl methionine domain containing 2)
- APOC4 (apolipoprotein C4)
- UNKL (unk like zinc finger)
- CMPK2 (cytidine/uridine monophosphate kinase 2)
- GABARAPL1 (GABA type A receptor associated protein like 1)
- CLEC4G (C-type lectin domain family 4 member G)
- OAS3 (2'-5'-oligoadenylate synthetase 3)
- CAMK2A (calcium/calmodulin dependent protein kinase II alpha)
- JAK3 (Janus kinase 3)
- CFB (complement factor B)
- THRB (thyroid hormone receptor beta)
- XAF1 (XIAP associated factor 1)
- AXL (AXL receptor tyrosine kinase)
- LY86 (lymphocyte antigen 86)
- DAXX (death domain associated protein)
- CD93 (CD93 molecule)
- CFAP96 (cilia and flagella associated protein 96)
- LRG1 (leucine rich alpha-2-glycoprotein 1)
- IFI27L2 (interferon alpha inducible protein 27 like 2)
- STAT2 (signal transducer and activator of transcription 2)
- SLC5A5 (solute carrier family 5 member 5)
- FNDC7 (fibronectin type III domain containing 7)
- CXCL14 (C-X-C motif chemokine ligand 14)
- USP18 (ubiquitin specific peptidase 18)
- STXBP3 (syntaxin binding protein 3)
- CREBRF (CREB3 regulatory factor)
- NIPAL1 (NIPA like domain containing 1)
- SRPX (sushi repeat containing protein X-linked)
- BAMBI (BMP and activin membrane bound inhibitor)
- PRPF38B (pre-mRNA processing factor 38B)
- TGFBR3 (transforming growth factor beta receptor 3)
- RIGI (RNA sensor RIG-I)

Decreased expression (67):
- AGPAT5 (1-acylglycerol-3-phosphate O-acyltransferase 5)
- ALG8 (ALG8 alpha-1,3-glucosyltransferase)
- ALYREF (Aly/REF export factor)
- AMPD2 (adenosine monophosphate deaminase 2)
- ANAPC4 (anaphase promoting complex subunit 4)
- ANKRD52 (ankyrin repeat domain 52)
- ANP32B (acidic nuclear phosphoprotein 32 family member B)
- ATIC (5-aminoimidazole-4-carboxamide ribonucleotide formyltransferase/IMP cyclohydrolase)
- B3GALT5 (beta-1,3-galactosyltransferase 5)
- BAK1 (BCL2 antagonist/killer 1)
- BMS1 (BMS1 ribosome biogenesis factor)
- CCND1 (cyclin D1)
- CDC42EP4 (CDC42 effector protein 4)
- CDK4 (cyclin dependent kinase 4)
- CLEC1B (C-type lectin domain family 1 member B)
- CMBL (carboxymethylenebutenolidase homolog)
- CTPS1 (CTP synthase 1)
- CUEDC1 (CUE domain containing 1)
- CYP17A1 (cytochrome P450 family 17 subfamily A member 1)
- EFCAB5 (EF-hand calcium binding domain 5)
- EIF4G1 (eukaryotic translation initiation factor 4 gamma 1)
- FARSB (phenylalanyl-tRNA synthetase subunit beta)
- FMNL2 (formin like 2)
- FOXP4 (forkhead box P4)
- GORASP2 (golgi reassembly stacking protein 2)
- GRAMD1B (GRAM domain containing 1B)
- HDGF (heparin binding growth factor)
- HGD (homogentisate 1,2-dioxygenase)
- HOXB2 (homeobox B2)
- IARS1 (isoleucyl-tRNA synthetase 1)
- ID3 (inhibitor of DNA binding 3)
- KHSRP (KH-type splicing regulatory protein)
- KMT5A (lysine methyltransferase 5A)
- KPNB1 (karyopherin subunit beta 1)
- LRRC32 (leucine rich repeat containing 32)
- LRRC59 (leucine rich repeat containing 59)
- LYAR (Ly1 antibody reactive)
- MAP3K20 (mitogen-activated protein kinase kinase kinase 20)
- MAP4K4 (mitogen-activated protein kinase kinase kinase kinase 4)
- MICALL2 (MICAL like 2)
- MRPL51 (mitochondrial ribosomal protein L51)
- MYO1D (myosin ID)
- NCKAP5L (NCK associated protein 5 like)
- NDE1 (nudE neurodevelopment protein 1)
- NIFK (nucleolar protein interacting with the FHA domain of MKI67)
- NOP2 (NOP2 nucleolar protein)
- NUP62 (nucleoporin 62)
- OAF (out at first homolog)
- P2RY2 (purinergic receptor P2Y2)
- PABPC4 (poly(A) binding protein cytoplasmic 4)
- PILRA (paired immunoglobin like type 2 receptor alpha)
- PLS3 (plastin 3)
- PPAT (phosphoribosyl pyrophosphate amidotransferase)
- PTGIR (prostaglandin I2 receptor)
- RPP40 (ribonuclease P/MRP subunit p40)
- SAMHD1 (SAM and HD domain containing deoxynucleoside triphosphate triphosphohydrolase 1)
- SLA2 (Src like adaptor 2)
- SLC7A1 (solute carrier family 7 member 1)
- SLPI (secretory leukocyte peptidase inhibitor)
- SRM (spermidine synthase)
- STARD13 (StAR related lipid transfer domain containing 13)
- UBASH3A (ubiquitin associated and SH3 domain containing A)
- VEZF1 (vascular endothelial zinc finger 1)
- VWA7 (von Willebrand factor A domain containing 7)
- YARS1 (tyrosyl-tRNA synthetase 1)
- YBX3 (Y-box binding protein 3)
- YWHAE (tyrosine 3-monooxygenase/tryptophan 5-monooxygenase activation protein epsilon)
